promethazine-3100
Homo sapiens, Harmonizome dataset CMAP Signatures of Differentially Expressed Genes for Small Molecules

Set type: small molecule perturbation
Association: gene-small molecule associations by differential expression of gene following small molecule perturbation
Measurement: gene expression by microarray

Increased expression (99):
- ACTL8 (actin like 8)
- ADD2 (adducin 2)
- ANK3 (ankyrin 3)
- APOC4 (apolipoprotein C4)
- ARVCF (ARVCF delta catenin family member)
- B3GALNT1 (beta-1,3-N-acetylgalactosaminyltransferase 1 (Globoside blood group))
- B4GALT1 (beta-1,4-galactosyltransferase 1)
- BAZ2A (bromodomain adjacent to zinc finger domain 2A)
- C11orf16 (chromosome 11 open reading frame 16)
- C19orf73 (chromosome 19 open reading frame 73)
- CACNA1I (calcium voltage-gated channel subunit alpha1 I)
- CADM4 (cell adhesion molecule 4)
- CAMTA1 (calmodulin binding transcription activator 1)
- CARD14 (caspase recruitment domain family member 14)
- CBFA2T2 (CBFA2/RUNX1 partner transcriptional co-repressor 2)
- CCDC85B (coiled-coil domain containing 85B)
- CD40LG (CD40 ligand)
- CD44 (CD44 molecule (IN blood group))
- CLCA1 (chloride channel accessory 1)
- CMAHP (cytidine monophospho-N-acetylneuraminic acid hydroxylase, pseudogene)
- CNGB3 (cyclic nucleotide gated channel subunit beta 3)
- COMT (catechol-O-methyltransferase)
- COPE (coat protein complex I subunit epsilon)
- CPED1 (cadherin like and PC-esterase domain containing 1)
- CPT1A (carnitine palmitoyltransferase 1A)
- CREM (cAMP responsive element modulator)
- CYP26B1 (cytochrome P450 family 26 subfamily B member 1)
- CYP2D6 (cytochrome P450 family 2 subfamily D member 6 (gene/pseudogene))
- DAPK3 (death associated protein kinase 3)
- DDN (dendrin)
- DGCR8 (DGCR8 microprocessor complex subunit)
- DMP1 (dentin matrix acidic phosphoprotein 1)
- DUSP13B (dual specificity phosphatase 13B)
- EFNA3 (ephrin A3)
- EFR3B (EFR3 homolog B)
- EGFR (epidermal growth factor receptor)
- EML2 (EMAP like 2)
- EPHB2 (EPH receptor B2)
- EPM2A (EPM2A glucan phosphatase, laforin)
- FHL3 (four and a half LIM domains 3)
- FOSL2 (FOS like 2, AP-1 transcription factor subunit)
- FSCN3 (fascin actin-bundling protein 3)
- GABBR2 (gamma-aminobutyric acid type B receptor subunit 2)
- GIT1 (GIT ArfGAP 1)
- HRH2 (histamine receptor H2)
- HTR1F (5-hydroxytryptamine receptor 1F)
- IGHMBP2 (immunoglobulin mu DNA binding protein 2)
- IL16 (interleukin 16)
- IZUMO4 (IZUMO family member 4)
- KCNJ2 (potassium inwardly rectifying channel subfamily J member 2)
- KDSR (3-ketodihydrosphingosine reductase)
- KLF12 (KLF transcription factor 12)
- LILRB3 (leukocyte immunoglobulin like receptor B3)
- LMNA (lamin A/C)
- LTBP1 (latent transforming growth factor beta binding protein 1)
- MAP4 (microtubule associated protein 4)
- MAPK11 (mitogen-activated protein kinase 11)
- MC2R (melanocortin 2 receptor)
- MIA (MIA SH3 domain containing)
- MIIP (migration and invasion inhibitory protein)
- MLLT3 (MLLT3 super elongation complex subunit)
- MNMIP1 (manchette microtubule inner protein 1)
- MRPS12 (mitochondrial ribosomal protein S12)
- MUL1 (mitochondrial E3 ubiquitin protein ligase 1)
- MYH10 (myosin heavy chain 10)
- MYO7A (myosin VIIA)
- NEK1 (NIMA related kinase 1)
- NF2 (NF2, moesin-ezrin-radixin like (MERLIN) tumor suppressor)
- PAPPA (pappalysin 1)
- PAPPA2 (pappalysin 2)
- PHYHIP (phytanoyl-CoA 2-hydroxylase interacting protein)
- PIGQ (phosphatidylinositol glycan anchor biosynthesis class Q)
- PLA2G1B (phospholipase A2 group IB)
- PLD1 (phospholipase D1)
- PPT2 (palmitoyl-protein thioesterase 2)
- PRAMEF11 (PRAME family member 11)
- RAMP1 (receptor activity modifying protein 1)
- RIPOR2 (RHO family interacting cell polarization regulator 2)
- SCIN (scinderin)
- SCN5A (sodium voltage-gated channel alpha subunit 5)
- SEL1L (SEL1L adaptor subunit of SYVN1 ubiquitin ligase)
- SIRPA (signal regulatory protein alpha)
- SIRT3 (sirtuin 3)
- SLC17A7 (solute carrier family 17 member 7)
- SLC25A22 (solute carrier family 25 member 22)
- SLC9A5 (solute carrier family 9 member A5)
- SLCO1A2 (solute carrier organic anion transporter family member 1A2)
- SPAG8 (sperm associated antigen 8)
- SPINK5 (serine peptidase inhibitor Kazal type 5)
- SPTLC2 (serine palmitoyltransferase long chain base subunit 2)
- SUN1 (Sad1 and UNC84 domain containing 1)
- THSD7A (thrombospondin type 1 domain containing 7A)
- TRIP11 (thyroid hormone receptor interactor 11)
- TTLL5 (tubulin tyrosine ligase like 5)
- TYRO3 (TYRO3 protein tyrosine kinase)
- UPK1B (uroplakin 1B)
- ZNF185 (zinc finger protein 185 with LIM domain)
- ZNF219 (zinc finger protein 219)
- ZNF668 (zinc finger protein 668)

Decreased expression (100):
- BEND5 (BEN domain containing 5)
- TIGD6 (tigger transposable element derived 6)
- H1-5 (H1.5 linker histone, cluster member)
- DHRS3 (dehydrogenase/reductase 3)
- RAB17 (RAB17, member RAS oncogene family)
- ASGR2 (asialoglycoprotein receptor 2)
- LILRB2 (leukocyte immunoglobulin like receptor B2)
- STX1A (syntaxin 1A)
- EDAR (ectodysplasin A receptor)
- ITGA2 (integrin subunit alpha 2)
- SCN10A (sodium voltage-gated channel alpha subunit 10)
- PERP (p53 apoptosis effector related to PMP22)
- SCRN3 (secernin 3)
- FGGY (FGGY carbohydrate kinase domain containing)
- AKTIP (AKT interacting protein)
- FLJ21369
- NAG18
- ZDHHC24 (zDHHC palmitoyltransferase 24)
- TRPV1 (transient receptor potential cation channel subfamily V member 1)
- CRYL1 (crystallin lambda 1)
- MACF1 (microtubule actin crosslinking factor 1)
- GPRASP1 (G protein-coupled receptor associated sorting protein 1)
- CCDC9 (coiled-coil domain containing 9)
- H2AC8 (H2A clustered histone 8)
- HGSNAT (heparan-alpha-glucosaminide N-acetyltransferase)
- PDE6C (phosphodiesterase 6C)
- FLT4 (fms related receptor tyrosine kinase 4)
- CEP97 (centrosomal protein 97)
- FAABTP (fatty acid amide binding transmembrane protein)
- CINP (cyclin dependent kinase 2 interacting protein)
- NOD1 (nucleotide binding oligomerization domain containing 1)
- INO80D (INO80 complex subunit D)
- TNFRSF14 (TNF receptor superfamily member 14)
- NAB2 (NGFI-A binding protein 2)
- CD38 (CD38 molecule)
- POM121 (POM121 transmembrane nucleoporin)
- RFXAP (regulatory factor X associated protein)
- MYBL1 (MYB proto-oncogene like 1)
- XKR8 (XK related 8)
- KIF23 (kinesin family member 23)
- TMEM140 (transmembrane protein 140)
- AEN (apoptosis enhancing nuclease)
- FOXO4 (forkhead box O4)
- LPAR6 (lysophosphatidic acid receptor 6)
- SLC9A1 (solute carrier family 9 member A1)
- UBQLN4 (ubiquilin 4)
- MTG1 (mitochondrial ribosome associated GTPase 1)
- CMTR1 (cap methyltransferase 1)
- HECTD3 (HECT domain E3 ubiquitin protein ligase 3)
- CHRNA9 (cholinergic receptor nicotinic alpha 9 subunit)
- CHRNA10 (cholinergic receptor nicotinic alpha 10 subunit)
- ARHGAP10 (Rho GTPase activating protein 10)
- TIMP2 (TIMP metallopeptidase inhibitor 2)
- ENTREP3 (endosomal transmembrane epsin interactor 3)
- DVL1 (dishevelled segment polarity protein 1)
- RPS6KB2 (ribosomal protein S6 kinase B2)
- CDKL3 (cyclin dependent kinase like 3)
- EEF1AKMT3 (EEF1A lysine methyltransferase 3)
- INPP5E (inositol polyphosphate-5-phosphatase E)
- CHPF (chondroitin polymerizing factor)
- NOCT (nocturnin)
- SPTLC3 (serine palmitoyltransferase long chain base subunit 3)
- CLCN5 (Cl-/H+ antiporter 5)
- RPL13P5 (ribosomal protein L13 pseudogene 5)
- PPFIA4 (PPFI scaffold protein A4)
- NACA2 (nascent polypeptide associated complex subunit alpha 2)
- WDCP (WD repeat and coiled coil containing)
- BEST1 (bestrophin 1)
- RNPEPL1 (arginyl aminopeptidase like 1)
- GTF2A1 (general transcription factor IIA subunit 1)
- ITGB7 (integrin subunit beta 7)
- ZC3H12A (zinc finger CCCH-type containing 12A)
- MAP3K14 (mitogen-activated protein kinase kinase kinase 14)
- ZNF428 (zinc finger protein 428)
- A2M (alpha-2-macroglobulin)
- DRAP1 (DR1 associated protein 1)
- HTR2B (5-hydroxytryptamine receptor 2B)
- KIAA0319L (KIAA0319 like)
- RPA4 (replication protein A4)
- TMEM120B (transmembrane protein 120B)
- ATP8B2 (ATPase phospholipid transporting 8B2)
- SLC2A6 (solute carrier family 2 member 6)
- TPCN1 (two pore segment channel 1)
- TNFRSF12A (TNF receptor superfamily member 12A)
- PITPNM1 (phosphatidylinositol transfer protein membrane associated 1)
- ELSPBP1 (epididymal sperm binding protein 1)
- BTBD3 (BTB domain containing 3)
- UPP1 (uridine phosphorylase 1)
- SCAMP4 (secretory carrier membrane protein 4)
- DECR2 (2,4-dienoyl-CoA reductase 2)
- GPR3 (G protein-coupled receptor 3)
- S1PR4 (sphingosine-1-phosphate receptor 4)
- HAMP (hepcidin antimicrobial peptide)
- KPTN (kaptin, actin binding protein)
- LRRK1 (leucine rich repeat kinase 1)
- MRNIP (MRN complex interacting protein)
- THAP10 (THAP domain containing 10)
- KLHDC4 (kelch domain containing 4)
- MXD3 (MAX dimerization protein 3)
- RABL6 (RAB, member RAS oncogene family like 6)
